Organism: Homo sapiens
Source: Enrichr library Sciplex Drug Perturbation Signatures 2025
Set type: genes differentially expressed after treatment with a drug or compound
Resource: https://jaspar.elixir.no/

Up-regulated or higher (500):
AAK1, ABCC2, ABHD12, ABHD2, ABTB3, ACAP2, ACLY, ACTG1, ACTR3, ADAM10, ADAM9, ADAMTS10, ADISSP, AFG2A, AGAP1, AHNAK2, AK1, AKR1B10, AKR1C3, ALDH1A1, ALDH3A2, AMOTL1, ANAPC10, ANTXR1, ANXA2,
ANXA8L1, AP1S3, APLP2, AREG, ARHGAP11B, ARHGAP12, ARHGAP21, ARHGAP32, ASAP1, ASPH, ASXL2, ATAD2B, ATP9A, ATRX, ATXN1, BABAM2, BASP1, BAZ1B, BCAP31, BCAT2, BCL2L1, BCLAF1, BICD1, BIN3, BLTP2,
BMPR1A, BRCA1, BRIP1, BSG, BTBD7, BUD23, CACNA2D1, CAMKMT, CANX, CARHSP1, CBFA2T2, CCDC138, CCDC14, CCDC47, CCDC80, CCND1, CCT7, CD2AP, CDC50A, CDK6, CDKAL1, CELF1, CEMIP, CENPB, CENPI,
CENPP, CEP128, CEP250, CEP290, CEP350, CHD1, CHD3, CHD8, CKAP4, CLIC4, CLNS1A, COMMD4, COP1, COPE, COX6A1, CPLX2, CPPED1, CRTAP, CSGALNACT1, CTR9, CTSC, CUEDC1, CYB5D2, CYP24A1, CYP2S1,
DCAF7, DCBLD1, DCBLD2, DCLRE1C, DDHD1, DHDDS, DHRS3, DIAPH3, DIP2B, DMWD, DNA2, DNAJC13, DNAJC5, DOCK10, DOCK7, DRAP1, DSPP, DTD1, DTL, DUSP16, ECE1, EEF1A1, EEF2, EGFR, EGLN1,
EIF2AK2, EIF2B3, EIF3B, EIF3I, EIF4B, EIF4G1, ELF2, ELF3, ELOVL6, EPN2, EPRS1, ERCC6L2, ESF1, EVA1C, EXOC4, EXOC6, EXOSC1, FADS2, FAF1, FAM13A, FANCI, FARS2, FAU, FBN2, FBXL17,
FKBP5, FLNA, FLNB, FNBP1L, FTL, FTO, FYB1, GABRB3, GALNT1, GALNT10, GALNT15, GFPT1, GIPC1, GLB1, GOT2, GPAA1, GPC1, GPD2, GSK3B, GSTCD, GTF3C2, GTF3C4, HADHA, HECTD4, HELLS,
HELZ, HERC1, HIBCH, HIF1A, HIPK2, HLA-E, HNRNPUL1, HSP90AA1, HSP90AB1, HSPA5, HSPH1, IDE, IFT88, IGF1R, IGSF11, IMMP1L, IMMP2L, IPMK, ITGB1, ITGB1BP1, ITPR3, ITPRIPL2, JADE1, KCMF1, KCTD13,
KDELR1, KDELR2, KDM4C, KHDRBS1, KIAA1958, KMT2A, KMT2C, KPNA2, KPNB1, KRT18, KRT19, KRT7, KRT8, LAMC1, LARP4B, LARS1, LHFPL2, LRP12, LRRC40, LRSAM1, MACF1, MACROH2A1, MAML2, MAML3, MAP1B,
MAP2K1, MAP2K5, MAPK1IP1L, MAPKAP1, MAPRE1, MARCHF6, MAST2, MELTF, MESD, MFHAS1, MGST1, MICU1, MLEC, MLLT10, MMP24, MMS22L, MORC4, MPHOSPH8, MPZL1, MRPS11, MRPS27, MRTFA, MSI2, MTDH, MTF2,
MTHFD1, MUSK, MYEOV, MYL6, MYO18A, NAA25, NACC2, NAP1L4, NASP, NCAPD2, NCAPG2, NCEH1, NCOA3, NCOR1, NDUFAF2, NFIB, NR2C1, NRCAM, NRP2, NSMCE2, NT5DC1, NUP160, NUP205, NUP58, NUP93,
NUSAP1, OGA, ORC3, ORC5, OS9, OSBPL3, OSBPL9, P3H4, PA2G4, PAFAH1B1, PAN3, PANK2, PAPPA, PARD3, PARK7, PBX1, PCBD1, PCDH9, PCLAF, PDE4B, PDE4D, PDE7A, PDE7B, PDIA3, PDSS1,
PEDS1, PHACTR4, PIGN, PITPNB, PLCE1, PLCH1, PLEKHA7, PLPP3, PM20D1, PMEPA1, PNPT1, POLD1, POLD3, POLE2, PON3, PPARGC1B, PPM1G, PPM1H, PPP2R1A, PPP3CA, PRAG1, PRDX5, PRELID2, PRIM2, PRKCA,
PRKD3, PRKDC, PRMT1, PRPF40A, PRSS23, PSMB5, PSMD1, PSMD8, PTK2, PTMA, PTMS, PTPN11, PTPN4, PTPRM, PUDP, RABEP1, RABL3, RABL6, RAD18, RAD51B, RBBP6, RBL1, RBM47, RBMS1, RC3H2,
RETSAT, RFX3, RNF103-CHMP3, RNF121, RNF13, RNF213, RNF43, RNFT2, RORA, RPL12, RPL18, RPL23A, RPL27, RPL34, RPL39, RPL4, RPL8, RPLP0, RPLP1, RPLP2, RPRD1A, RPS17, RPS2, RPS24, RPS27A,
RPS29, RPS3, RPS4X, RPS5, RPS6KA3, RPS6KC1, RPUSD3, RRP1B, RUFY1, S100A10, S100A6, SAMD4B, SCAI, SCN9A, SDC1, SECISBP2, SERGEF, SETD1B, SETD5, SFTPA2, SH3D19, SH3RF1, SH3RF2, SIK3, SIPA1L1,
SIPA1L3, SIRT1, SLC12A2, SLC16A1, SLC19A1, SLC20A2, SLC25A15, SLC25A5, SLC35D2, SLC35F3, SLC38A1, SLC3A2, SLC41A2, SLC7A5, SLF2, SLIT3, SMG6, SMIM44, SMYD3, SNX27, SOCS5, SORT1, SOX9, SPTBN1, SRC,
SRGAP1, SRPK2, SSR2, STX17, STX8, SUMO2, SYNJ2, TASP1, TBC1D5, TBC1D8, TCF25, TEAD1, TESC, TEX9, TFDP2, TFPI2, THADA, THRAP3, TKT, TLE1, TLK1, TM7SF3, TMEM164, TMEM18, TNFAIP8,
TNFRSF1A, TPM4, TRAM1, TRAP1, TRIB3, TRIM33, TSPAN14, TTF1, TUBA1B, TUBB, TUBD1, TXNDC11, UBE2G1, UBE2M, UBP1, UBQLN1, UBR4, UBR5, UGGT1, USP1, USP13, USP9Y, VCL, VCP, VEZT,
VPS72, VRK1, WASHC5, WDHD1, WDPCP, WDR1, WDR12, WWC1, XPR1, XRCC6, YLPM1, YWHAG, ZBTB2, ZC3H3, ZC3HAV1, ZCCHC2, ZFP14, ZFYVE9, ZMIZ1, ZNF106, ZNF281, ZNF292, ZNF483, ZNRF3, ZRANB3

Down-regulated or lower (500):
AAGAB, ABCC3, ABCC4, ABHD18, ABLIM1, ACACA, ACBD6, ACIN1, ACSL3, ACTN4, ACYP2, ADCY9, AFF1, AGFG1, AHCYL2, AKAP10, AKAP12, AKAP13, AMBRA1, ANK3, ANKRD11, ANKRD17, ANKRD28, ANXA13, ANXA4,
APBB2, APP, APTX, AREL1, ARHGAP24, ARHGAP26, ARHGAP35, ARHGAP5, ARHGEF28, ARID1B, ARID2, ARID4B, ARIH1, ARL15, ARMH3, ARPC2, ASH1L, ATE1, ATG5, ATOSA, ATP8B1, ATP9B, ATXN2, BAG1, BAIAP2L1,
BCAS1, BCL7C, BCL9L, BIRC6, BLVRB, BMPR1B, BRCA2, BRD4, C2CD2, C5, CACNA1D, CALU, CAMSAP2, CAPNS1, CATSPERB, CCDC91, CCND3, CD55, CDC42BPB, CDK13, CEACAM6, CEBPZ, CELSR1, CEMIP2, CEP89,
CFDP1, CHCHD3, CHD9, CHPT1, CLASP2, CLU, CMC1, CMTM8, CNTN1, CNTNAP3, CNTNAP3B, COL4A4, CORO1C, CP, CPEB4, CPSF7, CREB3L2, CREBBP, CRIM1, CRK, CSNK1A1, CSNK1D, CST3, CSTPP1, CTNNA1,
CTSL, CUX1, CYB5B, CYP20A1, DAPK1, DCAKD, DDX42, DDX46, DENND1A, DENND4A, DIPK1A, DNAJB6, DNAJC22, DNM1, DNPEP, DOCK1, DOCK5, DPP8, DSCAML1, DSTYK, DTNB, DYNC1H1, DYNC1LI1, DYNC1LI2, EBF1,
EEA1, EHBP1, EIF2A, EIF3K, EIF4A1, EIF5B, ELL2, EML4, ENSA, EPC1, EPS15, ESYT2, ETF1, ETNK1, ETV6, EXOC5, EXOC6B, EYA4, FA2H, FAM177A1, FAM234A, FBXL20, FBXO11, FGA, FGB,
FGD6, FGFR1, FGL1, FILIP1, FN1, FNDC3A, FOSL1, FTH1, FXYD5, FYCO1, GALM, GBE1, GCC2, GCNT3, GLIS3, GMDS, GNAI3, GNAQ, GNB1, GNB5, GOLM2, GPATCH2L, GPC6, GPCPD1, GPRC5A,
GPRIN3, GSE1, H1-10, H4C3, HACD1, HACD3, HDLBP, HECTD1, HERC2, HGD, HINT1, HIP1, HIPK3, HSDL2, HSPA9, HUWE1, IER3, IGF2BP2, IGF2BP3, INO80, INTS8, INVS, IPO9, IQCJ-SCHIP1, IRS2,
ITGA6, ITGB5, JMJD1C, JUP, KDM5B, KIAA1549, KIF11, KIFC3, KLF3, KMT5B, KRIT1, KRT81, KYNU, LANCL1, LARGE1, LARP4, LDLR, LDLRAD4, LGALS12, LGSN, LIMCH1, LIMS1, LIN9, LITAF, LMAN1,
LPGAT1, LPIN2, LRMDA, LRP10, LRP1B, LRP6, LRRK2, LSM14A, LTBR, LYN, MAGT1, MAP3K21, MAPK6, MBD4, MDM2, MED13, MED29, MEF2A, METTL16, MFF, MKI67, MKLN1, MLPH, MON2, MORF4L2,
MTCH2, MTREX, MUC5AC, MUC5B, MYADM, MYO10, MYO1E, MYO6, NCOA7, NEB, NEBL, NECTIN2, NEDD4, NENF, NFAT5, NFATC2IP, NFE2L2, NFIA, NHP2, NINL, NOL11, NPAS2, NPRL3, NQO1, NR1D2,
NR4A1, NRAS, NRG1, NRIP1, NRP1, NSD1, NT5C2, NTN4, NUDC, NUMB, NUP88, OPHN1, OSBPL8, PACSIN2, PAQR5, PATJ, PAWR, PCCA, PCDHB16, PCED1B, PCLO, PDE10A, PDE1C, PDE3A, PDE8A,
PDXK, PGAP1, PHF14, PHF21A, PIK3C2A, PIK3CB, PIKFYVE, PIR, PKM, PKP4, PLAA, PLCB1, PLD5, PLEKHA5, PLEKHH2, PMM2, POU2F1, PPARG, PPM1B, PPP1R21, PPP1R9A, PPP2R2D, PPP6R2, PRDX1, PREPL,
PRKAA1, PRKAR2A, PROC, PSMD12, PTBP1, PTGES3, PTGR1, PTGS2, PTPN2, PTPRJ, PTPRS, PUS7, QRICH1, QSER1, R3HDM2, RABGAP1, RALGAPA1, RALY, RAP1B, RAPGEF1, RAPH1, RBM39, REEP3, RESF1, RGS20,
RHEB, RHOF, RHPN2, RICTOR, RNF10, RNF111, RNF115, RNF19A, RNF220, RPL13A, RPL15, RPL35, RPL37A, RPS11, RPS15, RPS19, RPS27L, RPS6, RPS9, RSF1, RSL1D1, RTF1, RTN4, RTTN, SBF2,
SCD, SEC24D, SEC31A, SEL1L3, SEPTIN6, SERF2, SF3B3, SGMS1, SH3KBP1, SHANK2, SHPRH, SHTN1, SLC22A3, SLC25A2, SLC25A21, SLC33A1, SLC39A11, SLC7A1, SMCHD1, SMURF2, SNRPD2, SNX14, SNX5, SNX6, SON,
SOS1, SPACA6, SPAG9, SPG7, SPIDR, SPPL2A, SPRED2, SQSTM1, SREBF2, SRSF4, ST6GAL2, STAM2, STAT3, STK38, STRN, SUCLG2, SUCO, SVIL, SYMPK, SYNRG, SYT1, TACC2, TAF15, TAF3, TANC2,
TANK, TAOK1, TAOK3, TBX18, TCEA1, TCF7L2, TFPI, THRB, THSD4, TK1, TM4SF1, TM9SF3, TMED3, TMEM245, TMEM41B, TMEM65, TMEM87A, TMOD3, TMTC4, TNFRSF10B, TNRC18, TOP6BL, TPST1, TRAK1, TRPC4AP,
TRPM7, TRUB2, TTC19, TTC28, TTL, TUBB6, TXNRD1, UBA2, UBE2H, UBE2K, UBE2V2, UBE3C, UBE4A, UBL4A, UBN2, UNK, USP3, USP33, USP36, USP53, USP6NL, USP9X, VAV3, VIRMA, VMP1,
VPS35, VPS35L, VWA8, WAC, WASHC4, WDFY3, WNK1, WWP2, WWTR1, YARS1, YME1L1, YWHAQ, YWHAZ, YY1, ZBTB20, ZER1, ZFAND3, ZFAND6, ZFYVE16, ZKSCAN1, ZNF496, ZNF507, ZNF518A, ZNF609, ZNF652

Set: A549 TRICHOSTATIN A 100NM 24H
